Set: LEF1
Species: Homo sapiens
Database: Harmonizome dataset CM4AI KOLF21J CRISPRi Gene Perturbation Atlas
Description: lymphoid enhancer-binding factor 1. This gene encodes a transcription factor belonging to a family of proteins that share homology with the high mobility group protein-1. The protein encoded by this gene can bind to a functionally important site in the T-cell receptor-alpha enhancer, thereby conferring maximal enhancer activity. This transcription factor is involved in the Wnt signaling pathway, and it may function in hair cell differentiation and follicle morphogenesis. Mutations in this gene have been found in somatic sebaceous tumors. This gene has also been linked to other cancers, including androgen-independent prostate cancer. Alternative splicing results in multiple transcript variants. [provided by RefSeq, Oct 2009] (NCBI Entrez Gene Database, 51176)
Set type: gene perturbation
Association: gene-gene perturbation associations by differential expression of gene A following perturbation of gene B
Measurement: gene expression by RNA-seq

Increased expression (212):
ARSF, TBPL2, LHX2, GPRC5D, MS4A13, IMPG1, OPRK1, FMO2, EGR2, AKAP14, GGN, GDF6, SLC46A1, PFN4, LTF, RIIAD1, MAP1LC3C, LRRC10B, SLC22A14, NDRG1, CD5, IZUMO4, SERPINA11, ATP13A5, OR52H1,
MAGEB16, PIGZ, HLX, HAS1, PDE6A, NVL, P2RY6, WEE2, ZACN, CD19, PAX8, OLIG3, GRIA2, GABRA6, SSTR5, PBOV1, PLXNB3, SP7, RFPL2, FAM221B, MUC5B, GJB4, SKOR1, PPBP, HCRTR1,
TEX13B, DDN, CELA3B, ISG20L2, TMEM151A, HES3, TNFSF15, C8orf48, ANKRD16, POFUT4, ROPN1L, HBG2, VN1R1, DUSP9, OR2T8, FRG2C, STX11, SPRR2A, PDF, OTOS, ALPG, CCN5, SPMAP2L, TEKTL1, EPCIP,
CIMIP7, SPEGNB, SPDYE8, C20orf204, MYMK, CFAP157, ASB9, GRAP, GATA3, KLRF1, LYLDT1, IL6, OR2A12, PTP4A1, ANXA10, THPO, PCDHB13, PRB4, C1QTNF9, SPDYC, CCR8, HADH, CSAG2, MSGN1, PCDHGC4,
LGSN, PLEK2, IL1R2, PGA3, RGS21, RTCB, GADL1, PIK3R1, CLIC5, LRTM2, CTAGE9, WFDC8, RPL9, POLR3K, C11orf16, PSKH2, ENTPD3, MAGEA2B, PYHIN1, ASAH2, RPRD1A, APOL3, CARNS1, USHBP1, AGR3,
PRSS57, PLA2G4E, DYTN, IFITM5, P2RX2, IL1A, NKX6-3, FAIM2, SERPINB2, ADCY10, PCSK4, CCDC70, DRC7, VMO1, OR52N2, MYLK2, CLEC1A, TSPAN1, CHRNA1, SVOP, SAMD7, CTXN2, SYNGR4, VAV2, VAV1,
GCGR, CHST5, ANKRD1, TAS2R41, IGFN1, BTBD16, NPIPA2, AIRE, RNASE9, FGF6, TTLL2, WNT8B, FGF4, STAP1, ATOH1, PTGS2, RNF39, C2orf78, GALNT5, CDCP2, ANGPTL5, TMPRSS15, CACNG1, ZNF556, SLX1B,
GNAT3, PADI1, HES2, ADAM29, GNAT1, KHDC3L, CRH, F9, CX3CR1, EIF1, ASGR2, HDAC1, RNF135, SYTL3, CHST3, PML, CHD9, MYBPHL, SYS1, BTNL9, EVA1B, PRPF6, TUFT1, MMP25, GRIP2,
NEK11, TULP4, CRABP1, BOD1, SP8, FBXW12, GPR161, GARIN5A, GNPAT, NRIP3, THAP10, RPS27

Decreased expression (90):
HES4, PDGFRA, SNORC, GLRX2, RSPH1, COBL, SPTLC2, CCR10, REV3L, RCCD1, PEAR1, ARSD, C11orf87, GMFG, TNS4, CRIP3, KCNJ9, EMCN, LEP, PLAAT1, PDYN, ATP23, GNGT2, C1GALT1, LDB3,
JADE3, TMPRSS6, MYL10, CELA2A, ZFP1, LIX1, TRIM66, PTGDR2, PCDHA7, WDR83, SCGN, IRX2, TMEM182, KRT8, WNT4, P2RX3, SLC6A11, NT5C1B, SLC11A1, HTR3E, MLIP, CHRNA6, SYNCRIP, NTSR1, MSANTD1,
OR2H2, EXOSC9, PTBP2, AMER2, PLGLB1, MB, NRK, POMT1, SLC25A22, TC2N, GTPBP6, GABRB1, SKA1, EVI2B, RDH16, SPIN2B, GDAP2, SLC25A40, AKAP8L, AASS, MAGED1, SPDYE3, NAA50, PRTG, SLC9A9,
ENPP1, LAMA4, ABCC3, GLRB, RHOBTB2, FSCN3, C1orf116, ZNF628, PRODH, GLDC, AK7, ENO1, GNAS, TAFA5, CPQ
